Organism: Rattus norvegicus
Source: Enrichr library TG GATES 2020 (part 1 of 2)
Set type: genes differentially expressed in rat or human cells and tissues after a compound
Resource: https://toxico.nibiohn.go.jp/english/

Genes (4211):
Relb, Paxip1, Sesn2, Med10, Scnm1, Ppp1r14a, Zfp236, Bop1, Hspb1, Svip, Fxr2, Igfbp1, Map4k4, Thoc7, N4bp2, Ipmk, Inhbc, Ipo5, Epcam, Hdac6, Rpn1, Topors, Apex1, Iqgap2, Rsf1,
Fam124a, Rxra, Pycard, Synj1, Fam13a, Cd47, Txnrd1, Whr1, Rif1, Tmem47, Lgals8, Hdhd3, Dglucy, Mtor, Pacrgl, Top1mt, C5h1orf159, Srsf2, Dhrs4, Galnt2, Rnps1, Txlna, LOC102555400, Oard1, Star,
Jak3, Rsrc2, Tmem88, LOC100911553, Rbm45, Haus7, Uroc1, Fah, Fut1, Cyp4f6, Tmcc3, Cbx8, Slc23a2, Ncoa6, Lama5, Gtf2h1, Fbxl15, Dpyd, Tardbp, Smyd3, B4galt5, Tpm3, Pced1b, Zfp202, Mapre3,
Nlk, Ptbp2, Ndufa8, Nupr1, Atxn7, Rwdd3, Abcd3, Ftsj1, Nqo1, Csad, Ccl11, Hdac11, Pck1, Mims1, Rig1, Hmox1, Tm2d3, Rab20, Asb1, Ruvbl2, Slc17a3, Fam8a1, Slc31a1, C8h11orf65, Plin2,
Cry2, Siglecf, Dyrk3, Tmem62, Dcaf17, Eprs1, Acadsb, Trim45, Adra1b, Pik3ap1, Shroom3, Akirin2, Ihh, Myh7b, Chac1, Btg2, Fxyd1, Eif2s1, Cep15, Otub2, Siah1, Nfil3, Trim54, Kitlg, Mrnip,
Insig2, Eeig1, Nat8f4, Actc1, Crip2, Eny2, Kctd20, Ndufaf4, Iffo2, Sav1, LOC100912041, Gas5, Rfxap, Lrat, Man2c1, Sirt3, Polr1a, Glyctk, Kng2, Lrrfip2, F8a1, Copb1, Dguok, Anks4b, Nudt16,
Rogdi, Sult1b1, Cops7a, Napg, Thoc1, Ube2j1, Sec22b, Abhd17b, Ext2, Nudt6, Atxn7l1, Zyg11b, Serpind1, EIF3J1, Ganab, Znhit3, Ch25h, Ndst1, Cpn1, Galnt11, Bcar1, Cyp4v3, As3mt, LOC102547700, Il17ra,
Sdc2, Tbc1d14, Adrm1, Fgfr3, Mmp24, Ppan, Nme7, Trmt2a, Large1, Iah1, Nfkbiz, Stip1, Klkb1, Kdm2b, Dlgap1, Strn4, Ppox, Ercc6, LOC100365089, Cdyl, Fbxo30, Thap3, Cdc123, Tmem144, C1qtnf1,
Gnl2, Tiprl, Ago2, MOBQ2, Itgb5, Zbtb2, Adora1, Fam89b, Cdk8, Ube2g2, Abhd14b, Prmt2ip, Hinfp, COX20B, Abhd11, Lyrm1, Cdk13, Hipk3, Fchsd1, Bcl2l12, Mrpl16, Stk35, Brf2, Gfod2, Net1,
Nefl, Crem, Nprl2, Alkbh2, Plxna1, Aopep, CAT4, Txndc12, Dtd2, Lrp8, Klf4, Nt5dc1, Lancl2, Pgam5, Mboat1, Fosl2, Pnpo, Wdr75, Nelfcd, Kansl3, Ypel2, Ormdl2, Ttc8, Prr13, Mrps21,
Igf2r, Ybx3, Prdm4, Fig4, C1h19orf12, Bag5, Timmdc1, Tbc1d15, Cnpl, Dapk1, Gstk1, Egfl7, Stx2, Lamc1, Sqle, Rexo2, Sh3yl1, Tmem150a, Ncapd2, Rasgef1b, Klhl13, Ackr5, Fam32a, Pom121, Rnase4,
Ptpn13, Sec22a, Hnrnpdl, Eeig2, APOO-PS, Slc7a1, Kiaa1191, C3h9orf78, Apol7a, Crcp, Kyat3, Rnf181, Vps26b, Nid2-ps16, Tmpo, Olfml1, Fars2, Thnsl1, Kidins220, Whamm, Gprc5c, Mcl1, Adprh, Fastkd3, Cfh,
Stx11, Hgs, Ercc8, Banp, Scfd1, Cnpy3, Pkig, Zc3h7b, Hdac3, Cryz, Tnfaip2, Ftsj3, Gask1b, TPRGL, Dao, Golt1b, Sash1, LOC102552343, Cidec, Mturn, Ccnyl1, Lpin2, Slc35b4, Adamts1, Sumf1,
Hsd17b12, Cep164, Cdk9, Rnf111, Mecp2, Phf23, Khnyn, Prkag2, Sec24d, Hacd1, Llph, Gclc, Elovl2, Ms4a6a, Timeless, Cryab, Selenoi, Hsd17b7, Utp18, Hivep2, Rab29, LOC102549203, Maff, Sgcb, Insig1,
Ubxn2a, Efna5, Akap17a, Cidea, Alg13, Rad17, Hnrnpa3, Cobl, C1h19orf33, Bnip1, Ctu2, Dpys, Stk17b, Wdfy3, Plcb1, Hyi, LOC100909928, Ankrd46, Pkn2, LOC100361067, Znrd2, Slc35b1, Smim22, Arf6, Sgsm2,
Spryd7, Hnrnpm, Usp10, Bub3, Ptpn23, Tmem245, Crebbp, LOC102550606, Coil, LOC100910558, Smlr1, Sh3pxd2b, Wdtc1, Oga, Emcn, Hnrnpu, Rrp1b, Rabggtb, Rmi1, Zfp451, Mgat1, Tbl1xr1, Pggt1b, Borcs8, Ccdc137,
Serpinb6a, Psen1, Nr1h3, Med27, Zfp758, Aldh3a2, Champ1, Rhebl1, Idnk, Heatr6, Urod, Oxsm, Ezh2, Thap4, Nifk, Prps1, Suox, Pdxdc1, Eif4e2, Cttn, Zswim1, Rassf6, Ehd4, Plk2, Zfp931,
Inhbe, LOC102552369, Rsbn1, Ddx18, Kcne4, Nat8f5, Pepd, Usp3, Trip12, Smad5, Enpp1, Metap1, Psma5, Agap3, Rpl12, Dennd1a, Dnajc12, Etaa1, Prdm2, Mga, Nr3c1, Tnpo1, Wiz, Smad4, Pctp,
Sh3bp5l, Niban2, Atmin, Pla2g4b, Gart, Bet1, Tmem230, Tat, Pdgfa, Ppp2ca, Clock, Fat1, Il1r1, Ubiad1, Tmem115, Gadd45a, Itga7, Prxl2c, Ywhah, Nup43, Nthl1, Casp2, Zfp512b, Zfpm1, LOC102551211,
Gbe1, Eif4ebp1, Icam2, Xpo6, Tmem41a, Anxa1, Nol11, Cox15, Prxl2a, Hyal2, Efna1, Kdm5a, Nap1l1, Ctnnbip1, Slx1b, Nudt18, Ezr, Eloa, Aen, Ptprk, Mtfp1, Negr1, Cdkn2aip, Tsku, Smurf1,
Tmem106b, Erg28, Bltp3a, Lysmd3, Mipep, MFSD14A, Dkc1, Lsg1, Lsm2, Sdsl, Hmces, Polr3h, Tnpo3, Foxk2, Flywch2, Ube2d3, Abhd5, Srebf2, Hk1, Racgap1, Rgs2, Nags, Tstd3, Psmd6, Zc3h12a,
Slc12a7, 6430548M08Rikl, Ppp1r9b, Gnpda2, Mxi1, Klc4, Tcf7l2, Cdc20, Tasor, Tbc1d25, Fyco1, Nolc1, Med7, Ccdc112, Emc6, Ska3, Otud1, Sfmbt2, Psmc1, Wdr91, Wdr46, Wbp1l, St6galnac6, Lzic, Mfsd6,
Dhx8, Gbf1, Gins3, Wdr45, Kansl1, Kdr, Dnaja1, Anks1a, Lyst, Slc9a9, Klc1, Atg16l1, Slco1b2, Tnk2, Pard6b, Trim37, Klf5, Ciapin1, Axin1, Mthfsd, Eef2k, Kdm3a, Arih1, Selenop, Ube3a,
Sult1c3, Rragc, Mllt11, Chic2, Cntrl, L3mbtl2, Zfp933, Prnp, Mrpl34, Pnisr, Pus3, Rnf44, Sdc1, Ccdc117, Cald1, Igfbp3, Txnl1, S1pr3, Anxa7, Zbtb49, Selenow, Dop1a, Fads1, Ca14, Gmeb2,
Frmpd4, ZNF25, Siah2, Zkscan1, Mtmr4, Cbfb, Fam89a, Kif5b, Plekhm1, Kif22, Gsta3, Zhx2, Dhrs7, Arsk, Gimap4, Fbxl4, Glcci1, Mkrn1, Desi1, Eaf1, Sik1, Flot2, Ppp2r2a, Stap2, Ubl3,
Ugt2b34, Sult6b2, Sh2b2, Plekhf2, Tfb2m, Sec63, Cdc34, Pcf11, Nr0b2, Abcd1, Gars1, Gsap, Klhl22, Git1, Psmd7, Chka, Chdh, Serpine1, Foxq1, Tjp2, Ddx21, Kpna1, Patz1, Dmac2l, Btbd1,
Nr1i3, Crppa, Vamp7, Uqcc5, Dnaaf9, Ctdspl, Pdhx, Ywhag, Igf2bp3, Mrpl50, Rgs4, Tollip, Uxs1, Adm, Srsf1, Plaat3, Selenot, Bysl, Eml4, Atxn10, Gjb2, Ppp1r15a, Hnrnpa1, Nrip3, Strn3,
Pigz, Vmac, Sqstm1, Tent5c, Galk1, Epm2aip1, Fggy, Rnf185, Slc25a11, Mdp1, Uba7, Yipf2, Rpp25l, Ankrd50, Ptbp1, Dusp19, Pwp2, Nufip2, Ubr2, Fga, Ralgapb, Tfpi, Dag1, Gtpbp1, Cbr3,
Ppp2r3b, Dpagt1, Man1c1, Ptov1, Rbck1, Rcbtb1, Plxnd1, Ranbp3, Zfp385a, Ubr4, Nr4a3, Ints14, Fam72a, Arhgap26, Scaf4, Rras2, Rhpn2, Srpk1, Ppp2cb, Ccdc25, Grpel2, Gch1, Rbfa, Snx7, Tacc2,
Snupn, Pxylp1, Dsg2, Wac-ps1, Tax1bp3, Kctd9, Grb10, Tnfrsf12a, Taf11l1, Nupr2, Igsf10, Mims2, Ppp2r1b, Cdk2ap2, Ddc, Sh3bp2, Snapc5, Sh3d19, Bud23, Flcn, Acly, Plek2, Zfp467, Polr1f, Zfp655,
Il1a, Mapk8, Gys2, Zfhx3, Smarca5, Mccc1, Trmt10c, Slc2a9, Spag7, Ccnb1, Yaf2, Ift70b, Hook1, Zmym5, Clcn5, Wasl, Cinp, Tmem204, Pdrg1, Ampd3, Rab24, Csrnp2, Copz1, Aqp9, Mgst3,
Cfap410, Map2k5, Isoc2a, Plk3, Msn, Shoc2, Mettl2a, Myo1d, Slc39a6, Etfdh, Fut4, Xrn1, F5, Mak16, Mllt10, Pou6f1, Atp6v0c, Atp6v1b2, Prcp, Copz2, Polr2d, Dhx9, Amigo3, Stk11ip, Noc4l,
Zfp618, Abcf2, Ppp4r2, Ktn1, Paip1, Baiap2, Cldn10, Ttc39b, Pip4p2, C1h11orf24, L3hypdh, Phtf1, Parp14, Ddx42, Abhd14a, Fchsd2, Vps28, Rhob, Tfdp2, H1f0, Arid5a, Zkscan5, Clec4a2, St3gal6, Tab3,
Bud13, Ptpn11, Pank1, Slc7a11, Exoc5, Wdr11, Eci3, Acox2, Gmcl1, Ift81, Wbp4, Hmgcr, Tra2b, Shmt1, Stard13, Rab5b, Sdf2l1, Inpp5e, Actr5, Mmp3, Mettl23, Utp23, Vcan, Rnf31, Gnpnat1,
Efemp1, Tubb4b, Hmgxb3, Rnf11l2, Urad, Ccl3, Pdzrn3, Smoc1, Crtc2, Ccl24, Ebpl, Smc2, C1S1, Dorip1, Ddx46, Tnrc6b, Siral2, Vasp, Pabpc1l2a, Tomm34, Lamtor3, Rbm11, Mov10, Abcc4, Tafa2,
Alyref, Gnai3, Sertad1, Bzw1, Skic3, Gna14, Dnajc5, Pop7, Slc30a7, Eps15, Myc, Mgst2, Dhx58, Tkfc, Gprasp3, Rp2, Oaf, Galm, Prr5, Ndufs3, Setd2, Arhgap21, Flii, Znrf2, Mrps9,
Ddx20, Ermp1, Sap30l, Wtap, Mgat4b, Ebag9, Rufy3, Ndrg4, Macrod2, Snrpb, Nsd3, Rcbtb2, Vps13d, Stard10, Atf7ip, Cnksr3, LOC100909729, Kynu, Tnfrsf26, Ivd, Ppp2r3a, Dcun1d5, Gstp1, Cpped1, Rhog,
Ggact, Dnaja2, Tnn, Nr1d2, G3bp1, Elf1, C4bpb, Atp6v0b, Polr1g, Chpt1, Ppp2r5c, Zc3h15, Fhl1, Abca3, Bcl6b, Shq1, Tango6, Cibar1, Rora, Slc39a10, Stx3, Ttc9, Mrpl51, Lin52, Osgep,
Gas6, Tfpt, Cyb5b, Cxcl11, Tsc22d2, Ncoa1, Bmf, Ero1b, Abracl, Tep1, Oaz2, Stab2, Mpg, Ephx1, Unkl, Id1, Hexim1, Urb2, Rap1b, Hsbp1, Ift46, Prr12, Mrm3, Kat14, St8sia3,
Numbl, Mfsd11, Pdgfc, Med23, Qtrt1, Hnrnpf, Plaa, Aebp2, Kdm8, Zfp318, Csnk1g3, Bag2, Tmem203, Pygl, Sult1a1, Plekhb1, Dlc1, Rnf167, Emilin1, Tbk1, Slc61a1, LOC102554481, Kmo, Rnf39, Cebpz,
Lpgat1, Mapk6, Mmachc, Tbl2, Ddit3, Map3k14, Tmem98, NUDT10, Ube2n, U2af1, Itfg2, Ubqln2, Zfp330, Fam149a, Fmo4, Wdr70, Cux1, Rps6kb1, Rhobtb1, Hace1, Rnf170, Tdp2, Abi1, C13h1orf115, Nhsl3,
Tm9sf1, ZNF436, Tmem223, Ptger3, Trak1, Sde2, Pbx2, Aasdhppt, Rrs1, Mpst, Sptan1, St3gal3, Trim28, Fam222b, Fdxr, Ets2, Pdcd4, Pprc1, Mknk2, Stom, Trim2, Eif4g2, Uaca, Qpctl, Rap2b,
Rpp30, Rbpj, Cstf2, Echdc3, Meis1, Igfals, Mamdc2, Tcf7l1, Tjap1, Ube2j2, Spire1, Rnh1, Klhl21, Aldh1b1, Alkbh7, Ell2, Ech1, Zfp395, Tmem135, Aph1a, Fam53a, Btg3, Amz2, Arhgap42, LOC120093628,
LOC100912449, Pspc1, Upb1, Cyp2u1, Slc68a1, Thyn1, Iars1, Eef1e1, Foxa2, Oplah, N4bp2l1, Bod1, Onecut2, Pdlim7, Qsox2, Tle2, Tcf19, Osgin2, Pnck, Dctn4, Rab4a, Chpf, Coq10b, Atosb, Rnd2,
Pkd1, Ube2s, Alad, Bnip3l, Wdr33, Mindy2, Ank3, Ptprj, Dohh, Pex5l, Vwa8, Rprd1a, Acox3, Clec1b, Dusp5, Papolg, Zfp819, Zfp410, Bet1l, Smad1, Dus4l, Dab2ip, Ing3, Sppl3, Pde2a,
Psme4, Rcc2, Arl16, Shroom1, Eif3a, Chchd5, Tp53rkb, Junb, Bbs2, Secisbp2l, Pi4kb, Cars2, Zdhhc6, Ube2e3, Ltn1, Cul5, 2610008E11Rikl, Pycr2, Ptpn2, Naa15, Ctsl, Lrp3, Ifi44l, Lpcat3, Cstf3,
Ugt2b1, Nutf2, Brix1, Uap1l1, LOC102554630, Frmd8, Tnfaip1, Cldnd1, Zzz3, Slu7, Prcd, Tbc1d31, Ccdc28b, Cdca4, Stk10, Pdss2, Peli1, Otud6b, Agfg1, Rpa1, Als2cl, Polg, Jmjd6, Arl15, Ppp1r16a,
Pfkfb3, Ahctf1, Nox4, Urb1, Nus1, Me3, Afmid, Ppp1r37, Washc4, Ptgr2, Tamm41, Grhl1, Ift43, Mecr, Psd3, Pex14, Cnot9, Ube2v2, Cdt1, Pdcl3, Anxa6, Csrnp3, Nadsyn1, Cdc42bpb, Homer1,
Ctdsp1, Cenpn, Entpd5, Tma16, Itsn2, Fn3krp, Nek1, Nol12, Fibp, Slc30a4, Thrb, Ei24, Senp2, Rnft1, Pde6d, Tom1l1, Trim27, Nqo2, Mmaa, Impact, Bckdk, Grem2, Ddias, Setd7, Slc22a30,
Zfp212, Anp32a, LOC501038, Deptor, Acad11, Safb, Thtpa, Noc3l, Zfp764l1, Slc25a45, Plxnb1, Snx33, Setd1b, LOC100912151, Cd55, Pik3r4, LOC500013, Fbxl5, Bloc1s4, Mtpap, Atf2, Nup210, Atp11c, Lias, Ppp1r8,
Gsk3b, Papola, Zfp568, Odf2, Scarb1, Ccz1, Pdia5, Cep76, Dst, Med21, Fam20c, C5ar1, Ube3al1, Aldoa, Fam241b, Ssb, Clcc1, Pdk2, Ddx5, Yju2b, Ppm1g, Mmp12, Rtf1, Zdhhc13, Ctdsp2,
Slc26a1, Rabggta, Etfb, Cables1, Mbnl2, Paox, Gucy1b2, Ppil4, Mdfic, Cnnm3, Esm1, Epc1, Mmgt1, Pus7l, Usp30, Agtpbp1, Dcbld2, Stt3a, Eif1-ps3, Btbd3, Serpinb9, Acacb, Armc7, Tlr8, Sap30bp,
Coq6, Slc35d2, Olfml2a, Ptprs, Hsdl1, Ceacam1, Tsen54, Ttll10, Dedd, Xpo1, Slc38a6, S100a10, Arhgap6, Slc1a2, Gmnn, Dyrk1a, Clybl, Ncald, Cdip1, Ccdc86, Ctps1, Crybg2, Lims2, Chic1, Ppp1r15b,
Rrbp1, Socs5, Riok2, Csnk2a2, Id2, Usp9x, Card19, Vav2, Zwilch, Lin7a, Gpx2, Wdr53, Loxl3, Esrrg, Scrn2, Hnrnpa2b1, Gadd45b, Spmip6, Ube2o, Cyp4f4, Sfpq, Epha2, Akirin1, Poglut2, Tef,
Eed, Polr3a, Asrgl1, Rasal2, Ier5l, Tmem170b, Zfr, Prxl2b, Rpa3, Ascc3, Aldh1l2, Zfp354a, Nr2c2ap, Psmd12, Eid2, Lepr, Kifc2, Nhlrc2, Atp6ap1l, Abcg1, Dpy19l3, Mylk, Il33, Ppp1r13b, Senp7,
LOC102554570, Bnip2, Lrrc32, Lnx2, Ciz1, Tbx3, Nufip1, Lrp11, Map3k8, Mfap5, Tom1l2, Gorab, Nxpe2, Mrpl2, Thoc5, Ripk1, Dyrk2, Proser2, Sh3bgrl, Bean1, Tm7sf3, Map6, Cebpg, Scand1, Etfrf1,
Med31, Nipsnap3b, Ift172, Hdac10, Ccnk, Sik2, Fabp4, Rassf1, Prkaa2, Dnajc2, Stat1, Ecscr, Vps18, Mrps5, Lama3, Zan, Nrep, Hcfc1, Ptpn3, Sorbs3, WDR20RT, Fam168b, Mid1ip1, Pisd, Ggt5,
Lman2l, Tp53inp2, Znf846, Bhmt2, Cc2d2a, LOC134484068, Acbd4, Camk2d, Ube2f, Thnsl2, Zfyve1, Hltf, Aldob, C17h5orf24, Sprtn, Mtch2, Tent2, Inpp5k, Efr3a, Med17, Dennd2c, Fgfr1, Ddx10, Luc7l1, Ddx27,
Lrp5, Mettl14, Adgrl2, Mrpl20, Cyp7a1, Cadps2, Cdh11, Sema6d, Naif1, Cxxc5, Phlda2, Vill, Acss2, Zcchc14, Riox1, Slc15a1, LOC100912143, Mcm8, Nop56, Wipi1, Trappc2, Akap13, Cpsf2, Bin1, Cobll1,
Slc41a2, Agps, Katna1, Tspyl4, Alkbh1, Tbpl1, Tex30, Hivep1, Krt10, CGCT, Nop58, Rlf, Phf20, Sec61b, Echdc1, N4bp2l2, Tmem123, Gar1, Zwint, Tmem39a, Fmnl1, Ak6, Thrsp, Mzt1, Ddx39a,
Phkb, Tmem38b, Klf6, Ubn1, Fhip1b, Aspa, Neu2, Aurka, Rusf1, Bbox1, Kdelr1, Acad9, Anp32b, Pgrmc2, Msrb2, Ldlrad4, Xrcc6, Klf13, Zfyve21, Zfp777, Inhbb, Rnf126, Pcna, Zfp36l2, Ndufv3,
Actr1a, Xpot, Fbxl3, KIS2, Isoc2b, Mad2l1bp, Nphp1, Prkcb, Aatf, ZFP133-PS, Tmem97, Dnajb11, R3hdm2, Nherf1, Usf3, Mad1l1, Wdr74, Zxdb, Flvcr2, Ankrd11, Ackr4, Nmt2, Zfp142, Ppp1r10, Ptpn6,
Stambpl1, Pdcd2, Usp12, Dpp6, Vps37b, Ngrn, Ccdc85c, Klf15, Washc3, Cdk17, Dbp, LOC102550246, Rc3h1, Znhit2, Pi4k2a, Tmem258, Nars1, Avpr1a, Nrbp1, Rnf25, Atp1b3, Rgs12, Nol9, Arhgap35, Prcc,
Tubb5, Ccl26, Tgfb3, SUPT16, Smurf2, Spindoc, Prrc2a, Uchl3, Rps6kc1, Sra1, Abat, Dnajb1, Igsf5, Nif3l1, Klf11, Tle4, Lrba, Socs6, Arhgef19, Adgra3, Nop9, Fxr1, Slc3a2, Lyrm9, Atf5,
Ifngr2, Gnb1, Srrm1, Zfp287, Rpl14, Nup205, Tmcc1, Slc39a13, Spsb1, Procr, Calml4, Ccnl2, Mageh1, Camlg, Pgap2, Nsa2, Scaf11, Ndrg2, Nfe2, Nr2f6, Slc16a13, Cul1, Sec14l2, Stard5, Farsb,
Hpn, Idi1, Azin1, Ccm2, Cdk2ap1, Suv39h2, Gpatch4, Sulf2, Fkbp5, Rdh11, Usp33, Gstm4, Prelid3b, Med13, Zfp90, Vamp2, CRXOS, Polr1h, Bcl10, Zc3h10, Nucleolin, Krit1, C5h1orf210, C5l1, Eif3b,
Nnmt, Zbtb35, C9orf72, Hoga1, Smc5, Nadk2, RGD1564480, Traf3ip2, Utp25, Srf, Ppm1h, Mtss1, Dynll2, Usp42, Haus8, Pogz, B3gnt2, Daglb, Zmym3, Tmem140, Emid1, Lgr4, Mia3, Stk24, Plekha1,
Donson, Elmo3, Lmna, Dgkz, Pdcd6ip, Idh2, Baat, Brwd3, Zfp622, Ecsit, Fcgr3a, Aldh16a1, Arhgap5, Cnot11, Il7, Dusp6, Tlcd4, Slc4a4, Klf2, Mcat, Pfkfb1, Rad23b, Cyp2f4, Dock6, Slc35e1,
Zfas1, Prkch, Exoc2, Ss18, Sptlc2, Taldo1, Slain2, Tmco6, Rab40b, Armc9, Slc43a1, Wac, Hyou1, Rarb, Ice1, Kif18b, Podxl2, Rabl6, Mmp19, Tsc22d1, Fbxo42, Pdp1, Mef2d, Uck2, Sema4g,
Ppp1r12a, Ehmt2, Camsap1, LOC100366216, Pigo, ZNF346, Etf1, Ppp4r3a, Lmo4, D2hgdh, Trmt61a, Hic2, Tex10, Thumpd3, Ptprb, Ptprd, Ywhaz, Kctd15, Nfkbib, Snca, Sdad1, Eva1b, Mrps27, Fbxl6, Gatm,
Ppp1r21, Patj, Arl6ip1, Cramp1, Arrdc1, Nr1d1, Sppl2a, Fem1b, Kif3a, Dcun1d1, Anp32e, Pgm1, Nedd9, Ssr1, Lclat1, Ctps2, Xylb, Cyp8b1, Mafk, Erlec1, Sult1e1, Kif21a, Litaf, Afg3l2, Nme3,
Nr5a2, Ddx17, Tut1, Depdc1, Adck2, Atf3, Tnfaip6, Hebp1, Lzts3, Hbegf, Gfus, Ssna1, Spag9, Rae1, Dnajc8, Slc25a51l1, Ldhd, C8h11orf71, Nrip1, Atf1, Epn2, Dcun1d4, Mrps26, Macir, Gtpbp4,
Rgs3, Mmut, Alas2, Lmf1, Naa30, Mx1, Ist1, Txnrd2, Asns, Exosc4, Nectin3, Dnajb14, Foxred1, Trmt1, Tut7, Fance, Naga, Mmd, Shisa3, LOC102546843, Abcg8, Ccdc28a, Ppp1r3b, Ostn, Gosr1,
Afg2b, C10h1orf35, Glyatl2, Cxhxorf38, Map2k1, Reps2, Slc25a1, Bambi, Lrrc57, Pabpc4, Dock11, Kif20b, Myd88, Nup35, Gtf2i, Cdc27, Gckr, Mccc2, Cln8, Magohb, Prkcz, Tmem87b, Aftph, Cab39, Zbtb18,
Pvr, Mast3, Tdg, Chek1, Zfp664, Gclm, Cd44, Fam220a, Thg1l, Ppp4r1, Prickle1, Thbd, B3galt4, Chordc1, Tubb3, Lin37, Mtrr, Rhbdf1, Sdhaf3, Pip4k2b, Gmppa, Slc39a8, Qdpr, Cherp, Surf6,
Rab11fip4, Tfe3, Prmt2, Sys1, Arl4a, Pabpc1, Apeh, Rnf141, Pdia4, Plpp1, Phlda1, Flt1, Frs2, Pld1, Mtx1, Rfc1, Rtel1, Efhd1, Jam2, Ugcg, Mtmr12, Haus6, Zbtb20, Taf9b, TRIM34B, Abca8,
Atxn1l, Tbc1d9, Adcy6, Sanbr, Tmem132a, Usp37, Zswim8, Cyp2j3, Nudcd2, Snrnp48, Stn1, Ugt2b7, Snx24, Fbxw5, Cavin2, Srp54a, Lgals2, Rt1-ec2, Sbno1, Sars1, Prpf39, Them7, Hsd17b2, Msantd3, Sestd1,
Dph1, Polr1d, Sptssa, Rab12, Atp5if1, Enpp5, Slc49a4, Trappc11, Kif16b, Lrch3, Tmem42, Jade1, Riok1, LOC102551473, Ntng1, Mapk9, Ppie, Zgpat, Pgpep1, Arsa, Pla2g12a, Palmd, Heg1, Pla2g2d, Snapc2,
ZFP750, Rasd1, Tnfrsf1b, Eif3d, Tlcd3a, Tysnd1, Mtus1, Tbc1d8, Ube4a, Pes1, U2surp, Mocs2, Ptgfrn, Taf3, Spidr, Arid4b, Anxa2, Rbbp9, Oma1, Zpr1, Mtap, Arl5a, Sun2, Nt5c3a, Ehmt1,
Tpm4, Msh2, Ddhd1, Zfp639, P2ry1, Haao, Prmt3, Klf12, Ep400, Nop2, Selenbp1, Lix1l, Lyve1, Dock5, Orc4, Rnpep, Tgm2, Slc35c2, App, Cnppd1, Rtn4rl1, Akr1c14, Nudt5, Lrpprc, Tmem179b,
Foxj2, Tc2n, Zmat5, Mrps18b, C2cd2l, Cd9, Nmi, Prpsap1, Tirap, Golph3, Nr2f2, Katnbl1, Specc1l, Gbp7, Thumpd1, Stk16, Atad3a, Ifi35, Nip7, Trim32, Them4, Dcaf6, Slc60a2a, Naprt, Zmym2,
Mier1, Pklr, Glt8d1, Ly96, C2h1orf162, Snx6, Klhl25, Gpank1, Sirpa, Sltm, Camta1, Col4a2, Fnbp4, Stat2, Rnf182, Bcor, Slc25a16, Sorbs2, Gmppb, Coprs, Dnaja3, Zfp266, Rrp8, Cog7, Dph3,
Rgmb, Usp7, Snrpf, Ghrl, Urm1, Zfp668, Zfp746, Erlin1, Mrps18c, Golph3l, Ferry3, Soat1, Acot12, Raf1, Srxn1, Slc2a5, Orc3, Wrap53, Akap11, Hmg20b, Cxadr, Dhrs1, Nckap1, Zmym4, Nudt2,
Anapc10, Ifrd1, Pald1, Tnip2, Zdhhc4, Cep70, Farp2, Xpa, P2rx7, Sfi1, Fstl3, Hint3, Pola1, Wdr3, Rab38, Mcts2, Xxylt1, Erp44, Sccpdh, Rreb1, Eif1a, Nfe2l1, Klhl24, Traf3, Lsm3

Gene set: 9hr phorone
